# CREB1 DN MOUSE GSE17478 CREEDSID GENE 2199

Organism: Mus musculus
Source: Enrichr library TF Perturbations Followed by Expression
Set type: genes differentially expressed after knockdown, knockout, mutation or overexpression of the named gene
Resource: http://www.ncbi.nlm.nih.gov/geo/

Up-regulated or higher (291):
Loricrin, Abi3bp, Acta1, Actn3, Ada, Adamdec1, Adat2, ADGRE4P, Adipoq, Adm, Adrb3, Ahr, Angptl2, Apln, Apobec2, Apoc1, Arhgap1, Asb5, Asprv1, Atf3, Atp2a1, Atp2a3, Bank1, Bcl11b, Bex1,
Bpifa1, Bpifb1, C1qtnf2, Cadm1, Calml3, Casq1, Ccar2, Ccdc122, Ccl5, Ccn1, Ccr6, Ccr7, Cd27, Cd28, Cd38, Cd3d, Cd3g, Cd5, Cd69, Cd79b, Cd8b1, Cdc42ep2, Cdh5, Cfd, Chad,
Cidea, Cidec, Cirbp, Ckm, Clstn2, Cmya5, Cnfn, Cnr2, Col12a1, Col14a1, Col4a6, Col6a2, Colec12, Cpxm1, Crct1, Ctdsp2, Ctse, Ctxn3, Cxcl14, Cxcr4, Cxcr5, Cxcr6, Cybb, Cyp26b1, Cyp2e1,
Dbp, Dcaf4, Ddx19a, Cr2, DEFB104A, Dkk3, Dll4, Dmkn, Dnah5, Dusp14, Dusp4, Ednrb, Eefsec, Efhd1, Efna1, Egr1, Ehd3, Elmo1, Emcn, Endou, Eno3, Hlf, Ephx2, Erg, Esm1,
Ets1, Etv5, Evpl, Fabp4, Fam25a, Fam78a, Fbln1, Fcmr, Fgf13, Fmo3, Fmod, Fos, Fxyd3, Fzd4, Fzd7, G0s2, Gdnf, Gem, Gja5, Glp1r, Glycam1, Gng2, Gpc5, Gpr153, Gpr18,
Gprc5a, H19, Hamp, Hhex, Hspb6, Ifit2, Igf1, Igfbp2, Igfbp3, Igfbp5, Il12a, Il2rb, Il7r, Islr, Itga1, Itgb6, Itgb7, Klhl41, Klhl42, Krt13, Krt15, Krt4, Krt5, Krt78, Krtdap,
Lce1b, Lce1c, Lce1d, Lce3a, Lce3b, Lce3c, Lef1, Lgals7, Lipa, Lmod2, Lrat, Lrrc17, Lrrc75a, Lrtm2, Ltf, Lum, Ly6d, Ly6e, Lypd2, Magt1, Mamdc2, Marco, Med27, Meox1, Mfap4,
Mid2, Mir1199, Mme, Mmp2, Mr1, Mrc2, Ms4a1, Msn, Mt4, Mtss2, Muc5b, Mybpc1, Mybpc2, Myh1, Myh2, Myh8, Myl1, Myl3, Mylip, Mylk4, Mylpf, Myo10, Myom2, Myot, Ncr1,
Neb, Nfic, Nkg7, Nppa, Nptx1, Nr1d1, Nr1d2, Nr4a1, Nrap, Nrep, Olfml1, Olfml3, Pcdhb9, Pdgfb, Peak1, Pfkm, Pgm5, Pik3ip1, Pik3r1, Pkp1, Plekha6, Pon1, Pou2af1, Prss16, Psapl1,
Ptprcap, Pvalb, Pygm, Qpct, Rarg, Rassf8, Reg3g, Retn, Rnd3, Rptn, Sbspon, Scara3, Scgb3a1, Scn3b, Scube2, Sema3b, Sema3e, Serpinb12, Serpinf1, Sh3kbp1, Shisa2, Slc1a1, Slc22a3, Slc27a3, Slc38a5,
Slc5a12, Slc7a10, Sod3, Sort1, Spock2, Spr, Sprr3, Stap1, Svep1, Sybu, Tcap, Tcf7, Tef, Tff2, Tgm3, Them5, Thrsp, Thy1, Tmem132c, Tmem38a, Tnc, Tnfrsf19, Tnk2, Tnnc2, Tnni2,
Tnnt3, Top2b, Tpm2, TRA, Treml4, Tspan4, Tubb4a, Twsg1, Ucp1, Unc45b, Usp2, Usp22, Vcl, Wdr83os, Xaf1, Xist

Down-regulated or lower (158):
Reep6 Atf5 Isg20 Aldh1l2 Tle2 Fbp1 Lrfn4 Slc6a4 Kdm5d Kcne2 Morn5 Penk Cdkn1a Ccl8 Gss Myl2 Klf10 Itgbl1 H2bc4 Calcb Gdpd2 Gypa Dner Tmod4 Wfdc12
Prg4 Nkx2-2 Slc16a6 Igsf6 Blvrb Fxyd6 Fendrr Clec4d Ptrh1 Baiap2l1 Acox2 Lox Mest Agr3 Gpx2 Clec12b Hpcal4 Dgcr2 F13a1 B3galnt1 Ahsp Rsad2 Afp MT2A H4c3
Cripto Kifc3 Dok4 Map3k8 Clec4e Orm2 Uba5 Prss22 Jak3 Ccn3 Ppbp Itga7 Npr3 Ccr1 Krtap17-1 Prmt8 Prrg3 H3c2 Fggy S100a8 Arg2 Muc16 Wfdc1 Dancr Gclc
Eps8l1 Tle6 Mmp8 Itih2 Tmem132a Nfe2 Rgs9 Lgals4 Nupr1 Ltbp2 Lacc1 Hpx Il1b Timp1 Cd177 Cela1 Trim17 Ctsk Tspan11 Gch1 Fam199x Uchl1 Rbp7 Nfil3 Lgals2
Rhpn2 Aarsd1 Orm1 Cxcl17 Ccl11 Hacd1 Slc15a2 Pgd Gsta2 Lcn2 Slc6a15 Nqo1 Cfp Angptl1 Vegfc Ddx3y Coro2a Sema7a Rgs11 Sdf2l1 Hspa1b Pla1a Trim10 Ramp3 Map3k6
Angptl4 Prkg2 Hsph1 Bst1 Cthrc1 Csf3r Ighg1 S100a9 H4c1 Cd300lf Lypd6b Mybpc3 Chpf Gdpd3 SAA3P Snrnp25 Maff Aldh3a1 Smim3 Gsta1 Cldn10 Pcyt2 Il1r2 Pde9a Acsm1
C4b Ptgr1 Ankrd23 Uty Taldo1 Dll1 Bnc1 Snord104

Study: GSE17478
